spiramycin-2558
Homo sapiens, Harmonizome dataset CMAP Signatures of Differentially Expressed Genes for Small Molecules

Set type: small molecule perturbation
Association: gene-small molecule associations by differential expression of gene following small molecule perturbation
Measurement: gene expression by microarray

Increased expression (100):
H2BC4, ASPH, RGS10, JHY, TP63, CAMKK2, NR4A2, CFAP410, CD84, MYLK, CAND2, C11orf16, ZNF749, PSORS1C1, TRAF1, SHB, ZFYVE9, SGPP1, HSD17B8, SLC6A6, DYNC2H1, PEG3, ATP8A2, ENTPD5, INCENP,
AGAP2, RUNX1, USP29, NID1, KIR2DL5A, GNAT2, IFITM1, KMT2A, KLHL20, PRKAR1A, SPART, CSF1, DAPK3, CCNK, UBOX5, COL8A1, LAMA2, LILRA1, RAC3, ARHGAP5, B4GALT1, GPR4, LARP7, ZFHX4, AREG,
KHSRP, XDH, HUWE1, ATP10B, NPEPL1, SP1, TMCC2, FAABTP, RUBCN, CTSZ, SNCA, CPN2, GPD2, SLC38A7, CHRNB2, HOXA10, NFKBIB, HOPX, SCARB2, ANGPTL2, PREX2, MAP7, CSNK1E, CDC42BPA, TCP11L1,
FBXO22, RNGTT, DAB2, FLJ11292, KLF3, ZNF821, CCR4, MFAP3L, EPS8L1, SLC6A9, TLN2, AGMAT, VPS33A, ACTN2, MAGED2, IGFBP2, SLC23A2, CCL20, MBOAT2, TYR, YLPM1, DGKG, ACADS, FRMD8, PIGR

Decreased expression (97):
- CBX8 (chromobox 8)
- ZNF862 (zinc finger protein 862)
- PLEKHG6 (pleckstrin homology and RhoGEF domain containing G6)
- CFP (complement factor properdin)
- GOLGA8B (golgin A8 family member B)
- SPIDR (scaffold protein involved in DNA repair)
- IMPDH1 (inosine monophosphate dehydrogenase 1)
- MAP4K2 (mitogen-activated protein kinase kinase kinase kinase 2)
- NEAT1 (nuclear paraspeckle assembly transcript 1)
- FBRS (fibrosin)
- TXLNG (taxilin gamma)
- H2AC14 (H2A clustered histone 14)
- JAM3 (junctional adhesion molecule 3)
- CD9 (CD9 molecule)
- KIF17 (kinesin family member 17)
- RAB3A (RAB3A, member RAS oncogene family)
- CYP2W1 (cytochrome P450 family 2 subfamily W member 1)
- CELP (carboxyl ester lipase pseudogene)
- HYMAI (hydatidiform mole associated and imprinted)
- BHLHE41 (basic helix-loop-helix family member e41)
- PRR7 (proline rich 7, synaptic)
- SH2D3C (SH2 domain containing 3C)
- UPB1 (beta-ureidopropionase 1)
- ZNF816 (zinc finger protein 816)
- SULT1B1 (sulfotransferase family 1B member 1)
- CEL (carboxyl ester lipase)
- CRYGC (crystallin gamma C)
- PDLIM2 (PDZ and LIM domain 2)
- SHARPIN (SHANK associated RH domain interactor)
- RABL6 (RAB, member RAS oncogene family like 6)
- FAM13C (family with sequence similarity 13 member C)
- MRAS (muscle RAS oncogene homolog)
- TSC22D4 (TSC22 domain family member 4)
- ZNF76 (zinc finger protein 76)
- RELB (RELB proto-oncogene, NF-kB subunit)
- DTX4 (deltex E3 ubiquitin ligase 4)
- ELOA2 (elongin A2)
- TRAF2 (TNF receptor associated factor 2)
- GTF3C5 (general transcription factor IIIC subunit 5)
- RFNG (RFNG O-fucosylpeptide 3-beta-N-acetylglucosaminyltransferase)
- APOL6 (apolipoprotein L6)
- LRCH1 (leucine rich repeats and calponin homology domain containing 1)
- LINC00597 (long independently transcribed non-coding RNA 597)
- LINC00260 (long independently transcribed non-coding RNA 260)
- WWC3 (WWC family member 3)
- PDE6C (phosphodiesterase 6C)
- ZNF280A (zinc finger protein 280A)
- FJX1 (four-jointed box kinase 1)
- IL12RB1 (interleukin 12 receptor subunit beta 1)
- STBD1 (starch binding domain 1)
- TNNT1 (troponin T1, slow skeletal type)
- LIME1 (Lck interacting transmembrane adaptor 1)
- INPP5E (inositol polyphosphate-5-phosphatase E)
- DYRK3 (dual specificity tyrosine phosphorylation regulated kinase 3)
- TPCN1 (two pore segment channel 1)
- ALDH2 (aldehyde dehydrogenase 2 family member)
- RPS6KA4 (ribosomal protein S6 kinase A4)
- DYM (dymeclin)
- CXCL2 (C-X-C motif chemokine ligand 2)
- DNAAF2 (dynein axonemal assembly factor 2)
- STAG3L1 (STAG3 cohesin complex component like 1 (pseudogene))
- NT5E (5'-nucleotidase ecto)
- CRELD1 (CRELD disulfide isomerase 1)
- GRPR (gastrin releasing peptide receptor)
- TAGLN (transgelin)
- POLL (DNA polymerase lambda)
- BAHCC1 (BAH domain and coiled-coil containing 1)
- C8ORF60
- MTSS2 (MTSS I-BAR domain containing 2)
- ALPK1 (alpha kinase 1)
- UCN (urocortin)
- PLCB3 (phospholipase C beta 3)
- EEF1A2 (eukaryotic translation elongation factor 1 alpha 2)
- IGKV3-20 (immunoglobulin kappa variable 3-20)
- CNKSR2 (connector enhancer of kinase suppressor of Ras 2)
- MMP9 (matrix metallopeptidase 9)
- BSCL2 (BSCL2 lipid droplet biogenesis associated, seipin)
- KIAA0319L (KIAA0319 like)
- PKIG (cAMP-dependent protein kinase inhibitor gamma)
- ME3 (malic enzyme 3)
- SOX12 (SRY-box transcription factor 12)
- PTGIR (prostaglandin I2 receptor)
- LRRC37A3 (leucine rich repeat containing 37 member A3)
- FMOD (fibromodulin)
- CHST8 (carbohydrate sulfotransferase 8)
- SPACA9 (sperm acrosome associated 9)
- ANKZF1 (ankyrin repeat and zinc finger peptidyl tRNA hydrolase 1)
- C5 (complement C5)
- MTHFD2L (methylenetetrahydrofolate dehydrogenase (NADP+ dependent) 2 like)
- DENND5B (DENN domain containing 5B)
- TRPV1 (transient receptor potential cation channel subfamily V member 1)
- C11orf21 (chromosome 11 open reading frame 21)
- ALOX12 (arachidonate 12-lipoxygenase, 12S type)
- PDE8B (phosphodiesterase 8B)
- IL11RA (interleukin 11 receptor subunit alpha)
- PPT2 (palmitoyl-protein thioesterase 2)
- ADAMTS5 (ADAM metallopeptidase with thrombospondin type 1 motif 5)
